Organism: Homo sapiens
Source: Harmonizome dataset LINCS L1000 CMAP Signatures of Differentially Expressed Genes for Small Molecules
Set type: small molecule perturbation
Association: gene-small molecule associations by differential expression of gene following small molecule perturbation
Measurement: gene expression by L1000 assay

Increased expression (14):
- ABL1 (ABL proto-oncogene 1, non-receptor tyrosine kinase)
- ADAMTS1 (ADAM metallopeptidase with thrombospondin type 1 motif 1)
- BCL6 (BCL6 transcription repressor)
- CD9 (CD9 molecule)
- COL4A5 (collagen type IV alpha 5 chain)
- CREB1 (cAMP responsive element binding protein 1)
- GAL (galanin and GMAP prepropeptide)
- KLF2 (KLF transcription factor 2)
- LRIG1 (leucine rich repeats and immunoglobulin like domains 1)
- MAP7 (microtubule associated protein 7)
- MTSS1 (MTSS I-BAR domain containing 1)
- PBX3 (PBX homeobox 3)
- PLAT (plasminogen activator, tissue type)
- SELE (selectin E)

Decreased expression (28):
- 1060P11.3
- ABCC3 (ATP binding cassette subfamily C member 3)
- ADGRG2 (adhesion G protein-coupled receptor G2)
- ANXA1 (annexin A1)
- CAV1 (caveolin 1)
- CCND2 (cyclin D2)
- CEACAM6 (CEA cell adhesion molecule 6)
- CXCL8 (C-X-C motif chemokine ligand 8)
- DDX3Y (DEAD-box helicase 3 Y-linked)
- DKK1 (dickkopf Wnt signaling pathway inhibitor 1)
- EFEMP1 (EGF-like fibulin extracellular matrix protein 1)
- EIF1AY (eukaryotic translation initiation factor 1A Y-linked)
- ERAP2 (endoplasmic reticulum aminopeptidase 2)
- FAS (Fas cell surface death receptor)
- G0S2 (G0/G1 switch 2)
- GLS (glutaminase)
- HSPG2 (heparan sulfate proteoglycan 2)
- ID3 (inhibitor of DNA binding 3)
- IGF2BP3 (insulin like growth factor 2 mRNA binding protein 3)
- LAMB1 (laminin subunit beta 1)
- NEFH (neurofilament heavy chain)
- NEFL (neurofilament light chain)
- PLS3 (plastin 3)
- PRKCH (protein kinase C eta)
- RPS4Y1 (ribosomal protein S4 Y-linked 1)
- S100A10 (S100 calcium binding protein A10)
- SNAP25 (synaptosome associated protein 25)
- TPM4 (tropomyosin 4)

Set: BRD-U22633929_XMD11-85H_BT20_3_h_1.11_um
